NS-398-6911
Homo sapiens, Harmonizome dataset CMAP Signatures of Differentially Expressed Genes for Small Molecules

Set type: small molecule perturbation
Association: gene-small molecule associations by differential expression of gene following small molecule perturbation
Measurement: gene expression by microarray

Increased expression (99):
TNK1, DDR1-DT, ZNF586, AP2A2, ATF3, PREX2, FARP2, CDC42BPA, ECPAS, TSFM, CBR4, GCA, TJAP1, PTPN2, TRPV6, CACFD1, DMAC2L, METAP2, KLF9, PPP3R1, TAX1BP1, ASB9, SOX9, EPOR, ID4,
KCTD17, UBQLN4, PBLD, NR5A2, DNAJC28, PLCD1, ALPG, CEP162, PAK6, WWTR1, PORCN, WDR25, MORC3, MRPL52, HOXA10, PPP5C, NAG18, CEP57, RIN3, MTM1, PKP3, HNMT, SIM2, KCNK12, GON4L,
GAN, GLIPR1, ARTN, TCTN2, IGL, GINS3, PRR14L, EMID1, ZNF701, CBFA2T2, IDH3G, ATP8B1, PPP4R3A, RNMT, CLDND1, ADAMTS9, SLC11A2, TRIM14, TM2D1, ENTPD5, CENPQ, ACVR1B, LOC257152, RORA, MYRF,
LTBP4, RPL10, RABGAP1L, NF2, PSMB2, GIT2, MID1, TAP1, ZNF43, CALM1, LOC644450, ZNF710, COL4A5, ELSPBP1, ZCCHC24, RPS6KA5, PIM1, CD200, HABP4, RUNX3, TMEM80, SMAD6, CASP1, SOCS6

Decreased expression (100):
- GATC (glutamyl-tRNA amidotransferase subunit C)
- FANCE (FA complementation group E)
- SLC4A8 (solute carrier family 4 member 8)
- PSENEN (presenilin enhancer, gamma-secretase subunit)
- TNFRSF12A (TNF receptor superfamily member 12A)
- MCAT (malonyl-CoA-acyl carrier protein transacylase)
- CDC37 (cell division cycle 37, HSP90 cochaperone)
- LZTS3 (leucine zipper tumor suppressor family member 3)
- SUZ12P1 (SUZ12 pseudogene 1)
- ANKEF1 (ankyrin repeat and EF-hand domain containing 1)
- TLN1 (talin 1)
- CENPB (centromere protein B)
- DHRS11 (dehydrogenase/reductase 11)
- SLC25A23 (solute carrier family 25 member 23)
- ARAF (A-Raf proto-oncogene, serine/threonine kinase)
- EDC3 (enhancer of mRNA decapping 3)
- KIAA0319L (KIAA0319 like)
- PLPP2 (phospholipid phosphatase 2)
- ACTR8 (actin related protein 8)
- HDAC5 (histone deacetylase 5)
- CWC25 (CWC25 spliceosome associated protein)
- CPAP (centrosome assembly and centriole elongation protein)
- ZNF571 (zinc finger protein 571)
- SLC27A5 (solute carrier family 27 member 5)
- UFSP2 (UFM1 specific peptidase 2)
- MPI (mannose phosphate isomerase)
- ZMAT3 (zinc finger matrin-type 3)
- MAD1L1 (mitotic arrest deficient 1 like 1)
- PGD (phosphogluconate dehydrogenase)
- MGAT4B (alpha-1,3-mannosyl-glycoprotein 4-beta-N-acetylglucosaminyltransferase B)
- SLC25A28 (solute carrier family 25 member 28)
- EPHA2 (EPH receptor A2)
- LRRC61 (leucine rich repeat containing 61)
- PSMD3 (proteasome 26S subunit, non-ATPase 3)
- CIC (capicua transcriptional repressor)
- NFKB1 (nuclear factor kappa B subunit 1)
- FAM86C1P (family with sequence similarity 86 member C1, pseudogene)
- NUBP2 (NUBP iron-sulfur cluster assembly factor 2, cytosolic)
- NLRX1 (NLR family member X1)
- SIPA1 (signal-induced proliferation-associated 1)
- DHRS3 (dehydrogenase/reductase 3)
- CAMK1 (calcium/calmodulin dependent protein kinase I)
- ITPKB (inositol-trisphosphate 3-kinase B)
- MPDU1 (mannose-P-dolichol utilization defect 1)
- SMPDL3B (sphingomyelin phosphodiesterase acid like 3B)
- CRIP2 (cysteine rich protein 2)
- PIM2 (Pim-2 proto-oncogene, serine/threonine kinase)
- ID1 (inhibitor of DNA binding 1)
- SIRT6 (sirtuin 6)
- PLCB3 (phospholipase C beta 3)
- ABT1 (activator of basal transcription 1)
- TBC1D17 (TBC1 domain family member 17)
- RIGI (RNA sensor RIG-I)
- LIG1 (DNA ligase 1)
- PLK1 (polo like kinase 1)
- SLC1A5 (solute carrier family 1 member 5)
- DBNDD1 (dysbindin domain containing 1)
- MLF2 (myeloid leukemia factor 2)
- CUL9 (cullin 9)
- POLR2J2 (RNA polymerase II subunit J2)
- TMUB2 (transmembrane and ubiquitin like domain containing 2)
- GINS4 (GINS complex subunit 4)
- C8orf33 (chromosome 8 open reading frame 33)
- FURIN (furin, paired basic amino acid cleaving enzyme)
- SLC29A2 (solute carrier family 29 member 2)
- CCZ1B (CCZ1B vacuolar protein trafficking and biogenesis associated)
- ALG12 (ALG12 alpha-1,6-mannosyltransferase)
- CCNO (cyclin O)
- GRINA (glutamate ionotropic receptor NMDA type subunit associated protein 1)
- CYB561D2 (cytochrome b561 family member D2)
- DDA1 (DET1 and DDB1 associated 1)
- ARC (activity regulated cytoskeleton associated protein)
- SLC67A1 (solute carrier family 67 member 1)
- GPX3 (glutathione peroxidase 3)
- TOMM22 (translocase of outer mitochondrial membrane 22)
- SH3BGRL3 (SH3 domain binding glutamate rich protein like 3)
- KLF11 (KLF transcription factor 11)
- SLC17A5 (solute carrier family 17 member 5)
- ITGA2 (integrin subunit alpha 2)
- TEDC2 (tubulin epsilon and delta complex 2)
- LRRC8E (leucine rich repeat containing 8 VRAC subunit E)
- DPM2 (dolichyl-phosphate mannosyltransferase subunit 2, regulatory)
- ATP6V1B2 (ATPase H+ transporting V1 subunit B2)
- ZMAT5 (zinc finger matrin-type 5)
- GNB2 (G protein subunit beta 2)
- TM7SF2 (transmembrane 7 superfamily member 2)
- KYAT1 (kynurenine aminotransferase 1)
- ZFYVE21 (zinc finger FYVE-type containing 21)
- UBE2M (ubiquitin conjugating enzyme E2 M)
- SOX3 (SRY-box transcription factor 3)
- SLC35C1 (solute carrier family 35 member C1)
- EPHX1 (epoxide hydrolase 1)
- RTL10 (retrotransposon Gag like 10)
- WWC2 (WW and C2 domain containing 2)
- SH3GLB2 (SH3 domain containing GRB2 like, endophilin B2)
- ZNF654 (zinc finger protein 654)
- PSMC3 (proteasome 26S subunit, ATPase 3)
- OR7E156P (olfactory receptor family 7 subfamily E member 156 pseudogene)
- FAM30A (family with sequence similarity 30 member A)
- QTRT1 (queuine tRNA-ribosyltransferase catalytic subunit 1)
